Organism: Homo sapiens
Source: Enrichr library RNAseq Automatic GEO Signatures Human
Set type: genes differentially expressed between conditions of a GEO RNA-seq study

Up-regulated or higher (250):
SAMD9L, FSCN3, IFIT3, IFIT5, ZNF211, ZNF503, PSMB8, SIX1, CCNJ, IFNB1, GCNA, PARP9, SESN2, ZFP2, HELZ2, SS18L2, ISG15, HSPA6, ZNF596, ZNF264, RSAD2, EID2B, ZNF547, DNAJB1, TRIM26,
TRIM38, GADD45A, PLSCR1, PLEKHO2, DTX3L, ADCY10, RP9, HSF5, OAS1, RND3, PYURF, ZBTB43, FNDC7, APOL6, CASP7, SDE2, SLC30A1, TRIB1, SGK1, PLEKHF2, NT5C3A, EFCAB8, RP11-325P15.2, DERL2, IDO1,
SPTY2D1, PKD1L1, FOXD1, SIX4, TBC1D26, TRIM21, HERC5, CDKN1B, RPLP0P1, RGMB, SLC25A33, DNAJB4, CCL5, MSX1, AIRIM, FOSB, CTD-3138B18.4, OAS2, PUS3, SP110, EGR2, CH507-236L23.2, IRF4, CIART, HERPUD1,
PPM1D, SAMTOR, LRATD2, VEGFA, IFI6, MKNK2, ARRDC3, ZNF639, BATF2, ZNF689, ZFAND2A, NXF1, RBAK, CH507-338C24.2, CMPK2, HSPB8, PPP1R15A, DDX60, FBXW10B, CDC25A, DCUN1D3, DNAJA1, ZNF408, NRARP, DUSP6,
CBX4, SERTAD1, PPM1K, ZNF286B, SACK1E, EFNB2, IFI44, ING3, HBEGF, ZBTB18, DHX58, PARP10, ING1, DEDD2, MSH4, WDR49, RAB44, ARL14, MAFB, IFIH1, FOXC1, SEMA7A, ETV3, DCAF4L1, IFIT1,
ANKRD26P1, ZNF567, SNX16, BCL10, GBP1, ZCCHC3, FAM76B, SLC16A14, IRF7, MXD1, PCF11, KLF4, TBX21, IFNL2, ZCCHC10, FAM53C, AGBL2, SELENOK, ZNF280A, TCEAL9, TEX14, ERICH3, ATF3, EPOP, CCN2,
ZNF669, IFI16, GADD45B, FOS, TMED7-TICAM2, ZBTB34, SNRPB2, DNAJB9, IFI27, CITED2, IFNL1, BTG2, IFIT2, TNFRSF10D, SERTAD3, NR1D1, P2RX5-TAX1BP3, FGF18, ZNF92, GYS2, VWA3A, RYBP, FGFR1OP2, DCP1A, HSPE1-MOB4,
THAP2, ID2, MROH3P, TNFAIP3, CLP1, ZFP37, CEBPG, ZNF230, PLAUR, RIGI, AC005682.6, ZNF574, FBXW10, TENT5C, ZNF155, TOB2, RASL11B, SAMD9, ZNF23, SPEF1, MEX3B, PYGM, SOWAHC, FAM43A, MSX2,
NUP210L, RPL17-C18orf32, MYO1G, RP11-64B16.2, FOXO1B, RP11-466G12.3, IFNL3, SV2A, CLK1, PMAIP1, PPP1R36, RP11-468E2.4, IRF9, EPSTI1, SIAH2, USP18, BAG3, SPRY4, DQX1, TBX3, CXCR4, SCAND3, CDK5R1, ENC1, IER5,
IRF1, DUSP7, MX1, OASL, CLCN1, SDC4, OTUD1, MICB, CSF1, SLC25A25, ZNF134, ZNFX1, SNAI1, FERMT3, LGR5, RGS2, ZNF225, DDIT3, OSR2, EPC1, AC009022.1, RNF19B, OIT3, PGF, FRS2

Down-regulated or lower (250):
PIK3R4, SLC2A13, DYNC2H1, OGT, NLN, RPTOR, IMMT, TUB, OBSL1, PCNX1, RDX, UNC13B, NLRP2, JAK1, TAB1, PPP2R2C, PDGFD, UBR3, MBNL1, CIP2A, PACSIN2, SHMT1, FRYL, NDUFS2, KLHL22,
MTOR, PKP4, PCDH9, LAMA3, ST6GAL2, CD99L2, MIB1, LRP11, ATG9A, CHML, TNIP1, TMEM245, PRKDC, SNX29, CACNA2D1, PARP4, CAMK2D, STIM1, AHCYL1, NIBAN2, CAPN1, ITPR1, ARB2A, ZYG11B, CMTM4,
FAABTP, PRKAR2A, PPP3CA, DOCK11, MMP24, TDRKH, SORL1, ACSL4, GGT1, CDS2, RRM1, TMEM164, ABCD3, TTC7A, XPO7, SCAP, ADGRA3, AGAP1, DNAJC5, MLPH, VPS16, EXOC4, TCF12, ERMP1, DPY19L1,
COQ9, NEBL, FAM20B, TBC1D8, MFSD6, MCU, SIL1, COG4, CDCA7L, ITGAV, INPP4A, TRPC4AP, ATR, VPS41, MTR, GHDC, ZDHHC20, VOPP1, ARAP1, LONP2, TNS3, UBE4A, INSR, KDM5A, SND1,
USP9X, EXOC6, GYG2, ZNF623, AC013461.1, COPA, FANCI, HERC1, EML4, ARFGEF2, CC2D2A, PPP1R9A, IGSF11, NIPAL3, IQGAP3, GATC, SAMD5, OPA1, KANK1, HLCS, FAM114A1, HDAC4, FLNB, MCM3AP, PRPF6,
MAP2K6, EYA4, BRI3BP, MMUT, UNC119B, PDE1C, ARFGEF1, AREL1, C14orf132, SYNJ2, NOP9, GCN1, MAGT1, MSH2, NUDT18, SLC39A10, TPCN2, SERPINB1, RBL2, NCOA3, MSH6, CYFIP2, ALCAM, SGTB, N4BP2,
ATP2B1, WBP1L, EARS2, SLC46A1, ASCC3, SLC38A10, GABRB3, ATP11C, ROR1, LIG3, SCN9A, LRRC37A16P, LRBA, GAB2, FER, CASD1, COG8, MRE11, PC, PPP6R3, SCRN1, BLTP2, AP3B1, STAT6, ITGA6,
USP24, EXT2, SNX19, PTPRG, ADGRG6, FBXL4, GANAB, ARHGEF28, RIMS3, ECT2, ABCC4, APPL1, DCTN1, SLX4IP, HTR1D, DMXL2, CNDP2, SBF2, ARSD, GPC1, GTF3C1, PLD1, GSR, SYNJ2BP, GNAQ,
POLA1, THRB, STIMATE, APPL2, GUCD1, NUDCD3, NNT, ZFAT, SLC35E2B, SPC24, ABHD15, AR, PSKH1, SLC9A7, SH3D19, MSI2, MPDZ, MYO9A, TGFBR1, MSN, POLA2, ZMAT3, ARHGAP42, ADD2, GNL3L,
PROS1, XPR1, LRRC20, CHM, AGO1, TNFRSF1A, RP11-110J1.2, MMS19, SKIC3, NEMP1, TRIM9, STAU2, KLHDC2, USP25, ATP9A, ABCC2, RALGAPB, TBL1XR1, HSD17B7, MON2, ANO6, SKAP2, ACO1, TMEM135, PARD3

Gene set: Downregulated Influenza Pa-X Ribonuclease GSE120183 6
Study: GSE120183
